GABPA (DataSet_01_191)
Homo sapiens, KnockTF

Method: differential expression after knockdown or knockout of a transcription factor or cofactor; direction is not given

Most changed genes, in the source's order (500):
SNAI2, GABPB1, CYP2U1, FIGNL1, ID2, ID1, MMP7, IGFBP3, USP13, SMARCA5, PLS1, DEPDC1B, TSC22D2, PNPLA8, MNS1, FNDC3B, CTDSPL2, KCTD6, TRIM24, MYO1B, OAT, TBC1D20, AP1G1, WSB1, PFKFB3,
NCKAP1, HIF1A, PTPN13, OCRL, RPS6KC1, ARID4B, KHDRBS3, ATRIP, ING2, NUFIP2, STK26, CEP41, DLGAP5, ATMIN, INTS6, FAM24B, GPER1, BAZ1A, MFSD6, DDHD2, FASTKD3, GPAM, SAMD11, SGO1, NEMP1,
RACGAP1, EIF4E3, CNNM3, SLC30A1, OSGEPL1, PLLP, MAPK9, MBIP, GPHRB, CKAP2, TAF9, SPATS2, PRIM1, PARP9, CANX, PDE7A, PTBP2, SGCB, CLK1, BMPR2, SLC15A4, PUS3, IRX5, ANKRD22, EXOSC9,
DIP2B, SP4, MED7, STAT3, NMD3, DMTF1, MVP, IFT52, PARP2, DHX36, FAT1, CEP44, RALGAPA1, CENPM, NEK2, DPH3, PDS5B, CPN2, ATG10, CBLL1, PKD2, IRF6, MCM4, TP53I11, LOC728640,
CAMKK2, CTSB, ZNF75D, CSRNP2, GNA13, MAP4K5, PTP4A1, WDR37, ACOT9, NUDT1, ZC2HC1C, ELOVL6, LARP7, PRCC, CPQ, GK, ILKAP, TTLL3, DDX19A, CNPY3, SNAP23, CSNK1G3, RFX6, ADAM10, SENP2,
LEMD3, SNX25, CAPRIN2, REV1, TTPAL, PNISR, ADSS2, NT5C3A, UPF3A, KANSL1, FYRD1, SLC4A7, WHR1, TUT4, NPEPPS, CDC42SE2, BIRC2, GADD45A, NUP54, UBR5, RAB6A, PCYOX1, CEP78, F2RL1, CCDC15,
DNAJC30, FGF18, ABCE1, DAAM1, POFUT2, MBLAC2, USF2, SHANK3, CCNE1, MCAT, SLK, HTRA2, TFAP2C, BRD7, LRTOMT, SLF1, FAM133B, SMPD1, ZNF134, CRY1, RAB11FIP2, NUMA1, PTPRS, ATG16L1, PLS3,
GFPT1, SENP5, PREPL, MOSPD3, CDCA7, ALKBH1, IL6R, LOC401127, POLR3A, ITPRIP, MTMR2, FAM3C, CSDE1, CPNE1, SEH1L, TBX3, NUAK1, MAPKAPK5, EXOC4, PSEN2, SERF1A, GTPBP8, SIRT2, ZNF280D, ZNF571,
RBBP4, OSBPL8, BCL7B, NBEA, FBXW2, DLEU1, CCNL1, AURKA, SLC71A2, SEC31A, MINDY1, MELK, HSD17B11, GMCL1, CHRNA5, LCOR, SMARCB1, COG3, SPINT1, CSNK2A3, NUDT6, GNL3L, NR2F2, SPAG9, TNFSF4,
FBXO7, PASK, COL4A5, STX6, RAP1A, ESS2, SLC39A8, IFT54, GEMIN2, RBM12, SLC22A4, SCCPDH, S100PBP, MED24, PHF2, RANBP3L, SASS6, PTGFRN, ADCY6, MOSPD2, USP4, SPCS3, KCNRG, PPP2R3C, TMEM70,
NSFL1C, PKP4, LOC285074, RNASEL, DDX19B, DTWD2, MERTK, ZNF232, WDR20, RYK, ATP11B, RAD21, DCUN1D4, HABP4, KBTBD6, TIA1, ATP11C, MSMO1, PRMT2, DHX29, TOP1MT, SSBP3, NME7, GFM2, GCDH,
SIPA1, WHAMM, SYAP1, PGP, CDC42SE1, ERI2, DHRS11, PGM3, UBE2H, EXT2, YME1L1, ZNF627, SNX1, UGT2B11, DNAJC10, TTC9C, HBP1, FBXL6, SQLE, LRP8, NUDT15, CCDC25, NTAQ1, CCDC85A, PIK3C2A,
ZNF706, XRN2, BTBD1, SPRY1, LDHD, TPM4, PEDS1, RNF4, G3BP1, DIO1, ITGB2, NUTM2A, AGFG2, GPNMB, DPM2, RFC1, RNF13, ARL5B, EPN2, SLC35E1, CLN3, MRPL57, PPM1A, SEPHS1, LRCH4,
WDR45, RAB4B, ZNF669, EIF5A2, FCF1, ECD, ZNF205, CD82, KPNA2, NOAZFP, SLTM, RAI1, SERPINI1, KLHL29, PRDM10, TICAM1, RRAS2, AMFR, TMTC3, THNSL1, BRINP3, STX2, INTU, DCBLD2, DBR1,
KLHL8, IQCK, DOP1B, DET1, HPS1, DHODH, ZFC3H1, PRRC2A, CCNG2, MND1, ZZZ3, TMEM185A, NAMPT, AP5M1, STAT1, SCRN3, ZFYVE16, SHMT1, ANAPC1, SLC25A40, RABL2B, ZNF174, IKBKB, ANK3, TIAL1,
LIAS, MOB4, PJVK, ZMYM2, MCL1, BAG6, ERMAP, MAGED4B, CCDC28B, EXTL2, GLS2, SNRK, MMAB, GRB2, CLIP1, KRT18, SMAP1, LTBP4, ALG2, BLZF1, TMEM128, BIVM, COX15, NPIPA1, USP8,
NTMT1, NEDD1, ATXN1, DPH6, MAGEA1, ALG14, PPP4R1, EFNA4, DDO, GEMIN8, NOP14, OTUD6B, HPR, DHCR7, SHLD2, SLC25A45, SDHAF1, DENND5A, PXYLP1, DDX17, DENND4C, AASDHPPT, GTF3C2, ZHX2, CYB561D1,
GRN, LYAR, OSBPL5, MPZL2, ARHGAP12, ANKRD6, NOL3, ILF3, U2AF1, PTPN12, LARP4, ISCA1, PIGO, HAUS8, RBMX2, DIAPH1, FAF1, S100A10, MTRF1L, CREBBP, TMEM185B, SASH1, PDSS1, HEATR5B, DLEU2,
ERCC6L, DHX34, MAN1A2, COL8A2, TRIM33, ZNF320, TFDP2, CCNYL1, PRPF38A, ZMAT5, TMEM167A, APOBEC3F, ZDHHC6, CCNL2, OR10J1, ZNF106, UFM1, USF1, RPP38, DNM2, NCK2, CERT1, CYTH3, TTC32, RNF146,
VPS13C, ERICH1, FOXRED2, SOCS2, TSEN15, ALDH5A1, KLC1, RETREG1, CRYZL1, VPS37A, UPF2, ATG4A, GPHN, ANKRA2, SPC25, RPL23AP7, PLEKHA1, CHD6, RAB5C, ATP2C1, CATSPERQ, BABAM2, SNAP47, CD59, ENTPD6
